Organism: Homo sapiens
Source: Enrichr library LINCS L1000 Chem Pert
Set type: genes differentially expressed after treatment with a drug or compound
Resource: https://clue.io/

Up-regulated or higher (8):
- PMM2 (phosphomannomutase 2)
- IGHM (immunoglobulin heavy constant mu)
- SPINT2 (serine peptidase inhibitor, Kunitz type 2)
- PLK2 (polo like kinase 2)
- LAPTM4B (lysosomal protein transmembrane 4 beta)
- LPIN2 (lipin 2)
- LGALS2 (galectin 2)
- GADD45B (growth arrest and DNA damage inducible beta)

Down-regulated or lower (5):
CTNNAL1, CXCL8, ITM2A, HBB, SFRP1

Gene set: LJP009 A549 24H-olaparib-0.12
